Genes Up-Regulated In HD Markers In Mouse BV2 Cells GSE54443
Mus musculus, Enrichr library HDSigDB Mouse 2021

Study: GSE54443
Set type: gene signatures collected for Huntington's disease research
Resource: https://www.hdinhd.org/

Genes (57):
- Ank1 (ankyrin 1, erythroid)
- Ankrd34a (ankyrin repeat domain 34A)
- Apobec4 (apolipoprotein B mRNA editing enzyme catalytic polypeptide-like 4)
- Atp6v0e2 (ATPase, H+ transporting, lysosomal V0 subunit E2)
- Atp6v1b1 (ATPase, H+ transporting, lysosomal V1 subunit B1)
- Atp6v1e2 (ATPase, H+ transporting, lysosomal V1 subunit E2)
- Batf (basic leucine zipper transcription factor, ATF-like)
- Bcl2l14 (BCL2 like 14)
- Bfsp2 (beaded filament structural protein 2, phakinin)
- Bglap2 (bone gamma-carboxyglutamate protein 2)
- C1qtnf1 (C1q and tumor necrosis factor related protein 1)
- Cabp4 (calcium binding protein 4)
- Capg (capping actin protein, gelsolin like)
- Cdh10 (cadherin 10)
- Ceacam19 (CEA cell adhesion molecule 19)
- Cecr2 (CECR2, histone acetyl-lysine reader)
- Clec2f (C-type lectin domain family 2, member f)
- Clec2l (C-type lectin domain family 2, member L)
- Cpa2 (carboxypeptidase A2, pancreatic)
- Cpz (carboxypeptidase Z)
- Dmgdh (dimethylglycine dehydrogenase precursor)
- Dtx2 (deltex 2, E3 ubiquitin ligase)
- Dyrk4 (dual-specificity tyrosine phosphorylation regulated kinase 4)
- Efnb3 (ephrin B3)
- Elfn2 (leucine rich repeat and fibronectin type III, extracellular 2)
- Fgd5 (FYVE, RhoGEF and PH domain containing 5)
- Fpr-rs7 (formyl peptide receptor, related sequence 7)
- Gabrr3 (gamma-aminobutyric acid type A receptor subunit rho 3)
- Galnt16 (polypeptide N-acetylgalactosaminyltransferase 16)
- Grin2d (glutamate receptor, ionotropic, NMDA2D (epsilon 4))
- Hpn (hepsin)
- Hr (Hr, lysine demethylase and nuclear receptor corepressor)
- Kctd16 (potassium channel tetramerisation domain containing 16)
- Lrtm2 (leucine-rich repeats and transmembrane domains 2)
- Ly9 (lymphocyte antigen 9)
- Mansc4 (MANSC domain containing 4)
- Marchf10 (membrane associated ring-CH-type finger 10)
- Mesp1 (mesoderm posterior 1)
- Mir27a (microRNA 27a)
- Nid2 (nidogen 2)
- Nrap (nebulin-related anchoring protein)
- Pde6b (phosphodiesterase 6B, cGMP, rod receptor, beta polypeptide)
- Ppm1n (protein phosphatase, Mg2+/Mn2+ dependent, 1N (putative))
- Prkg2 (protein kinase, cGMP-dependent, type II)
- Ptprf (protein tyrosine phosphatase receptor type F)
- Rab27a (RAB27A, member RAS oncogene family)
- Rapgef2 (Rap guanine nucleotide exchange factor (GEF) 2)
- Rhcg (Rh family C glycoprotein)
- Slc28a2b (solute carrier family 28 member 2b)
- Slc35f1 (solute carrier family 35, member F1)
- Sobp (sine oculis binding protein)
- Tenm2 (teneurin transmembrane protein 2)
- Tnf (tumor necrosis factor)
- Treml4 (triggering receptor expressed on myeloid cells-like 4)
- Wdr27 (WD repeat domain 27)
- Wnt11 (WNT family member 11)
- Zfp37 (zinc finger protein 37)
